# Spinocerebellar Cervical Thoracic Sections GSE129948 1

Organism: Mus musculus
Source: Enrichr library RNAseq Automatic GEO Signatures Mouse
Set type: genes differentially expressed between conditions of a GEO RNA-seq study

Up-regulated or higher (250):
Fgl2, Lmo4, Sox4, Rap1gds1, Tanc1, Cdo1, Lrrc8b, Cpsf2, Stac2, Kcnk9, D430041D05Rik, Dach2, Slc17a7, Actr2, Gabrb3, Rtn4, Cacna2d2, Rora, Fhip1a, Pcp4, Hoxa9, Map1b, Syn2, Prkab2, Acat1,
Id4, Grik1, Hectd4, Pitrm1, Nacc2, Rnd3, Fam3c, Ppia, Hoxa10, Ppp3ca, Hecw1, Creb3l1, Ywhag, Hoxc9, Spock1, Spin1, Tnn, Pde3a, Penk, Fgfr1, Ildr2, Acadl, Hoxd9, Cntnap2, Dctn4,
Kctd12, Dync1h1, Adora1, Rxfp1, Atp2b1, Kcnd2, Fam110c, AF529169, Hs3st3b1, Rgs4, Chd3, Itprid1, Sv2b, Reep5, Gdnf, Hrnr, Enc1, Ppp1r1b, Xkr4, Snap91, Tgfb2, Ebf1, Arid5b, Lrrtm4, Tenm4,
Mapk6, Hs6st3, Rarb, Sptbn1, Crmp1, Reep1, Rab6b, Tcf4, Unc5c, Megf11, Hoxc10, Prkcb, Wasf1, Sfrp1, Popdc3, S100a10, Pgap1, Ddit4l, Calm1, Tmeff1, Nbea, Slc22a23, Rragd, Usp46, Dpysl3,
Erc1, Zbtb1, Zdhhc2, Akap7, Il1rapl2, Thsd7a, Ppm1h, Scrn1, Vstm2b, St6galnac5, Nwd2, Cdv3, Shisa9, Dpysl5, Cyria, Prkce, Lrrc58, Dock3, Cstad, Spon1, Ebf2, Stxbp5l, Trim36, Osbpl8, Gabra5,
Gpr176, St6galnac3, Slc36a1, Wwc2, Ppm1l, Kif21b, Lrrc17, Dclk1, Epcam, Tox, Clgn, Ebf3, Kirrel1, Gm10123, Syt4, Tnks, Pbx1, Fbxw7, Htr1f, Lypd1, Insyn2b, Igfbp5, Ramp3, Lamc2, Efna5,
Pcdhac2, Rab6a, Glp1r, Stmn1, Adcy1, Uhmk1, Hs3st4, Vcan, Cplx1, Calm2, Tacr1, Mal2, Bnc2, Abca5, Pbx3, Spryd3, A830018L16Rik, Mllt3, Galnt17, Rap2b, Oprd1, Luzp2, Klf6, Fgf13, Alg10,
Pgam1, Nxph3, Sh3d19, Hpse, Bcl11a, Clstn2, Lyrm9, L1cam, Tmem50b, Cux1, Rnf152, Cdh20, Scg3, Rab3b, Phactr1, Flrt3, Nkain1, Cdh7, Mfap3l, Ablim3, Ap2b1, Ptgfrn, Ndst4, Shc3, Cps1,
Neurod2, Elavl4, Sptan1, Kcnip1, Cracd, Gabrb2, Prkca, Lmo3, Sfrp2, Anks1b, Tanc2, Napb, Sipa1l2, Foxn2, Dmxl2, Capns1, Synpr, Plekhg3, Kif5c, Kctd4, Arpp21, Lrrn1, Rspo2, Prep, Rab1a,
Kcnq3, Tenm3, Gtf2f2, Cct5, Aldoa, Neurod6, Ripor2, Gcnt2, Gpx6, Cdkn1a, Sae1, Erbb4, AI593442, Tmod2, Sorcs1, Chmp2b, Oxr1, Lsm11, Nav1, Sulf1, Fry, Sh3rf1, Mycn, Dchs2, Rbms3

Down-regulated or lower (250):
4933405O20Rik, 5730480H06Rik, 9930111J21Rik2, Abca1, AC182748.2, Adgra1, Adgrv1, Aff1, Aldoc, Aqp4, Arhgap31, Arid1b, Arpc1b, Arsb, Atp13a4, Atp1a2, Atp8a1, B2m, B3gat2, Baiap3, Bbs1, Bcan, Brinp1, Cacna1i, Cadm1,
Cbln4, Cd33, Cdh11, Cdh18, Cdk6, Cfap54, Chd7, Chl1, Cnksr2, Cntn3, Cntnap5a, Col4a1, Col9a3, Cpa6, Cplx2, Creb3l2, Csmd1, Cx3cr1, Cxcl2, Cyp2j6, Dab2, Dgkk, Diaph2, Dock1, Dpy19l1,
Ebf4, Ednrb, Egr1, Eif2ak2, Enpp2, Epb41l2, Epb41l5, Epha5, Fabp7, Fat1, Fgfr3, Fn1, Foxp1, Foxp2, Frmd4b, Fstl5, Gab1, Gabrg1, Gabrq, Gad1, Gfra2, Gja1, Glul, Gm10118, Gm17132,
Gm21244, GM21897, GM21962, Gm37102, Gm37515, Gm42669, Gm42718, Gm42785, Gm42927, Gm43540, Gm43960, Gm44578, Gm44715, Gm45038, Gpc5, Gpr26, Gpr88, Grem1, Grik3, Grk4, Grm1, Gsap, Hoxb8, Hs3st1, Htr2c,
Htr5b, Ido2, Ifitm3, Ift57, Ift80, Igsf11, Il1rap, Inpp5j, Irf2, Irs4, Itgav, Itgb8, Jam2, Jun, Kcnab1, Kcnc2, Kcnc4, Kcnj10, Kcnt1, Kctd8, Lamp5, Lhfpl2, Lmo2, Lmo7, Lpp,
Lrp6, Lrrtm3, Ltbp1, Mab21l2, Man1a, Man2a2, Mbnl3, Me3, Mef2c, Meis2, Mertk, Mid1, Mrgprc2-ps, Myo6, N4bp2, Ndnf, Ndst3, Nek7, Nell1, Nin, Npas3, Cnp, Nr2f1, Nr3c1, Onecut2,
P2ry12, P2ry14, Pam, Parm1, Pcdh15, Pcdh17, Pcdh20, Pde8a, Pdgfra, Pdyn, Phactr4, Pitpnc1, Pkib, Pknox1, Plekhb1, Plp1, Pnkd, Pnma3, Pot1b, Pou2f2, Pou3f3, Pou4f1, Pou6f2, Mbp, Pygo1,
Qki, Rab3c, Rasgrf1, Rasgrp3, Reep3, Rflnb, Rit2, Zfp36, Rnf220, Rorb, Rph3a, Rttn, Ryr3, Sall3, Samd4, Sash1, Scg2, Selenop, Sema3e, Serinc5, Sertm2, Sh3rf3, Shisa6, Shox2, Slc11a2,
Slc1a2, Slc1a3, Gda, Slc32a1, Slc35f4, Slc4a4, Slc6a1, Slc6a11, Slfn9, Snap23, Sned1, Sox9, Sparc, Sparcl1, Specc1, St3gal6, Stam2, Stxbp2, Sulf2, Syt17, Tafa4, Tet2, Tfap2b, Tgfa, Tgfbr2,
Timp3, Tle4, Tmem163, Tmem255a, Tmem72, Tmod1, Tns3, Tpp1, Traf5, Tram2, Tshz1, Tshz2, Utrn, Vwa5b1, Zbtb20, Zeb1, Zeb2, Zfhx2, Zfhx3, Zfhx4, Zfp36l1, Zfp36l2, Zic1, Zim1, Zswim6

Study: GSE129948
